# PPT1

Organism: Homo sapiens
Source: CM4AI KOLF21J CRISPRi Gene Perturbation Atlas, Harmonizome

Up-regulated genes (237):
ABCC11, ADGRD1, AGPAT2, AMN, ANKRD37, ANKRD60, ANO4, APLNR, ARL5A, ARMC12, ASB12, ASF1A, ATP8B1, AWAT1, BARX1, BCL2L12, BCL2L15, BEST3, BIN2, BTC, BTG4, BTK, C11orf96, C18orf63, C1orf232,
C1QL4, C2CD4D, C2orf42, C8orf48, CACNA1H, CATSPER3, CATSPERZ, CCL25, CCM2L, CD33, CD38, CEACAM8, CFAP92, CFB, CHD1L, CHRFAM7A, CHRNB4, CIMAP1B, CIMAP1D, CIMIP7, CISH, CLEC2L, CLIC6, CMC2, CMTM5,
COL11A2, CPNE8, CPO, CRIP1, CRIP2, CSMD3, CSTL1, CTXN2, DAW1, DBT, DENND6B, DGCR6L, DLGAP5, DLX4, DMRTB1, DNAAF6, DNAH12, DRC5, DRGX, DYNLT4, EBF4, EEF2, EGR3, EIF2B2, EIF4E1B,
ENO1, EPHA10, ERAS, EVI2A, FAM151A, FAM177B, FITM1, FNDC9, FOXD1, FOXG1, FSTL3, FXYD2, FYB1, G6PC2, GDPD3, GJA3, GJD3, GNG8, GPR21, GPR75, GRID2IP, GSTT2, H3-5, HCRT, HIGD1C,
HK3, HOGA1, IGFL2, IL18R1, IL32, IL5RA, ISLR2, KCNMB1, KHDC1L, KIAA2012, KLHL35, KLRF1, KLRF2, KRTAP5-11, LENEP, LGSN, LILRB5, LIPM, LRRC43, LRRN4, LYRM7, MAGEA9B, MAGEF1, MANSC4, MAP1LC3C,
MAP2K5, MB, MC5R, MINDY4B, MMD, MMP3, MNX1, MORN5, MUC17, MYBL1, MYMX, NAPSA, NMT1, NOM1, NPIPA3, NPIPA8, NR2E1, NR5A1, NUPR1, NUTM2G, OC90, ODAPH, OIT3, ONECUT3, OR52P1,
OR56B2, OR5A2, OSTN, PADI1, PARVG, PBOV1, PDCD1LG2, PDE3B, PDE6C, PEG10, PGM5, PKM, PODNL1, PSMA8, PTPN7, PTPRQ, RAB7B, RARRES1, RIMS2, RNF39, RORC, RPEL1, RPL3L, RPP14, RPP21,
RSPO3, RTL9, SAXO5, SIDT1, SIGLECL1, SIM2, SLC25A41, SLC28A2, SLC35G5, SLC46A2, SLC7A9, SLX1A, SMIM22, SMIM35, SMURF1, SNF8, SNTN, SON, SORBS2, SOX12, SPATA2L, SPMIP9, SPPL3, STYXL2, TAF6L,
TAS2R19, TBX10, TBX18, TCN1, TESPA1, TGM5, TIMD4, TLE6, TMEM121, TMEM86A, TMPRSS15, TNFSF10, TNFSF15, TOMM7, TOPAZ1, TPPP3, TREM1, TRIM77, TSPAN1, TSPYL2, TTC16, TTC22, UBE2E1, UNC13C, UNC45B,
UPK3A, VN1R2, VWA1, WFDC2, ZBTB1, ZDHHC3, ZFP92, ZNF250, ZNF365, ZNF439, ZNF471, ZNF547
